Set: ARAF
Organism: Homo sapiens
Source: Harmonizome dataset CM4AI KOLF21J CRISPRi Gene Perturbation Atlas
Set type: gene perturbation
Association: gene-gene perturbation associations by differential expression of gene A following perturbation of gene B
Measurement: gene expression by RNA-seq
A-Raf proto-oncogene, serine/threonine kinase. This proto-oncogene belongs to the RAF subfamily of the Ser/Thr protein kinase family, and maybe involved in cell growth and development. Alternatively spliced transcript variants encoding different isoforms have been found for this gene.[provided by RefSeq, Jan 2012] (NCBI Entrez Gene Database, 369)

Increased expression (238):
TAS2R5, NDST4, EMC10, MYBPC1, DSG3, GPR20, MYCT1, SERF1A, SUSD2, GADL1, USP50, TRIM15, TNFRSF6B, HMGCLL1, SLC6A18, STKLD1, CD5, FGF23, SLC5A7, ZNF503, SCG2, CD19, TMEM176A, LCN10, CD68,
MAS1, CCDC87, NR2F2, SPDEF, RBP4, PRG2, KIF19, CHRDL2, RP1, ANGPTL6, MPP4, JCHAIN, CRX, OC90, C1GALT1C1L, LRRC61, HBB, BFSP2, TAS2R13, CLEC6A, RASSF9, PTGS1, SSX3, OR9H1, CAPN9,
PNLIPRP3, SPI1, SPEM1, DUSP9, SMLR1, NHLH1, DOK7, ZG16B, LTB, TRAPPC3L, LTB4R2, SPMAP2L, CIMIP2A, CIMAP1B, MYMK, GLYATL1B, H2AC1, GARIN1A, NTMT2, H2BC1, ROPN1L, DLK1, TMEM119, TNFRSF19, CLDN2,
IFIT2, OAS3, ACTL10, IL12RB1, ZNF436, FPR2, ZNF98, SLC22A11, CHRD, AXDND1, NPIPB8, S100B, CDKN2A, PIWIL3, SLC12A3, C1QTNF1, SLC45A2, MYH13, SCRT2, CBLN1, SLC22A16, SDSL, FNDC8, KCNF1, CLEC4C,
CLEC4D, MAB21L2, TRIM55, GABRR1, DRD2, PCDHGA3, CCDC185, FAM177B, WFDC1, CCL27, AKR1B10, MR1, EDN2, CST4, AQP6, ANKRD65, LRRIQ3, ERICH6B, RASGRP3, MUC15, LHX5, ALDH3A1, LGALS13, TSPAN19, RIPK3,
SERPINB4, C10orf105, GOLGA8R, LY6G6C, IBSP, CTSS, ZFP92, ASTL, SIRPD, KCNV1, VSTM1, TH, ANKRD53, CLEC9A, DMRT1, OR52N4, PRF1, APOF, TGM5, PYHIN1, LRRC32, TRPM2, CSF3R, LAMP3, DNAJC22,
PRSS57, MLC1, GLT6D1, SYTL4, FGF10, SPTBN5, FCN3, POTEF, MT1A, PTPN7, C17orf114, SULT1A3, CCT5, BIN3, EIF3D, GNAS, TMEM101, ZNF7, DUSP10, ZXDB, DISP1, NUDC, CISH, OLFM3, MLLT3,
TNNC2, C1orf115, PCMT1, KRABD5, DAND5, LOC114841035, DKK2, SCARA3, TPK1, CDKL2, IKZF4, MAD2L1BP, ALG1, C19orf25, RPL13, MOB3C, PPP1R3D, SHBG, SMPD2, FBLN5, SCN2A, EPHA1, NBPF15, GRWD1, TUBA1C,
CTR9, RNF111, DBN1, CAMTA1, NAB2, TRIM16, PIP5K1C, ORMDL1, DGKB, SULT2B1, BACH1, CAMK2D, PPP2R5E, TMEM265, ARL1, MON2, RNASEH2A, MPST, CRY2, DENND1B, RDH13, LRRC37A3, MINPP1, TYMS, PTCD2,
CHRNA3, PPA2, STXBP6, WHRN, CERS1, FSIP2, PPM1M, PLAC1, UBE2S, TFR2, RAB8A, REEP2, HNRNPK

Decreased expression (148):
- NIPSNAP3B (nipsnap homolog 3B)
- PYGO1 (pygopus family PHD finger 1)
- TRMT2A (tRNA methyltransferase 2A)
- ABCB5 (ATP binding cassette subfamily B member 5)
- ZC3H11A (zinc finger CCCH-type containing 11A)
- ZNF660 (zinc finger protein 660)
- GRM1 (glutamate metabotropic receptor 1)
- ANO4 (anoctamin 4)
- RAB3A (RAB3A, member RAS oncogene family)
- ELMOD1 (ELMO domain containing 1)
- PDGFRA (platelet derived growth factor receptor alpha)
- PRSS51 (serine protease 51)
- ARSL (arylsulfatase L)
- SCIN (scinderin)
- FAM110D (family with sequence similarity 110 member D)
- IRX4 (iroquois homeobox 4)
- NFE2 (nuclear factor, erythroid 2)
- GLB1L (galactosidase beta 1 like)
- GREM2 (gremlin 2, DAN family BMP antagonist)
- UCP3 (uncoupling protein 3)
- ZNF534 (zinc finger protein 534)
- ANKRD33 (ankyrin repeat domain 33)
- ACSM1 (acyl-CoA synthetase medium chain family member 1)
- DCAF12L1 (DDB1 and CUL4 associated factor 12 like 1)
- FAM216B (family with sequence similarity 216 member B)
- NPIPA7 (nuclear pore complex interacting protein family member A7)
- ASB2 (ankyrin repeat and SOCS box containing 2)
- PRDM6 (PR/SET domain 6)
- LGSN (lengsin, lens protein with glutamine synthetase domain)
- DDTL (D-dopachrome tautomerase like)
- OVOL1 (ovo like transcriptional repressor 1)
- TLR8 (toll like receptor 8)
- OR1F1 (olfactory receptor family 1 subfamily F member 1)
- RHOXF2 (Rhox homeobox family member 2)
- WDR87 (WD repeat domain 87)
- GIP (gastric inhibitory polypeptide)
- SERPINA10 (serpin family A member 10)
- HES4 (hes family bHLH transcription factor 4)
- ZNF230 (zinc finger protein 230)
- KYNU (kynureninase)
- FOXJ1 (forkhead box J1)
- CFAP141 (cilia and flagella associated protein 141)
- SLC47A2 (solute carrier family 47 member 2)
- TDRD10 (tudor domain containing 10)
- CXCR2 (C-X-C motif chemokine receptor 2)
- SLC32A1 (solute carrier family 32 member 1)
- CALHM2 (calcium homeostasis modulator family member 2)
- NT5DC4 (5'-nucleotidase domain containing 4)
- PLA2G5 (phospholipase A2 group V)
- FAM151A (family with sequence similarity 151 member A)
- INSM1 (INSM transcriptional repressor 1)
- MRAP (melanocortin 2 receptor accessory protein)
- FAM209A (family with sequence similarity 209 member A)
- C19orf85 (chromosome 19 open reading frame 85)
- RGS11 (regulator of G protein signaling 11)
- GFI1B (growth factor independent 1B transcriptional repressor)
- TRHR (thyrotropin releasing hormone receptor)
- ZPBP (zona pellucida binding protein)
- LETM2 (leucine zipper and EF-hand containing transmembrane protein 2)
- DEXI (Dexi homolog)
- MYL11 (myosin light chain 11)
- RIPK4 (receptor interacting serine/threonine kinase 4)
- ATP4A (ATPase H+/K+ transporting subunit alpha)
- SLC35G2 (solute carrier family 35 member G2)
- ENO3 (enolase 3)
- H4C4 (H4 clustered histone 4)
- SF3A3 (splicing factor 3a subunit 3)
- ZNF562 (zinc finger protein 562)
- ZDHHC17 (zDHHC palmitoyltransferase 17)
- UBR7 (ubiquitin protein ligase E3 component n-recognin 7)
- LPIN2 (lipin 2)
- POLK (DNA polymerase kappa)
- CCDC63 (coiled-coil domain containing 63)
- SYT4 (synaptotagmin 4)
- ACOXL (acyl-CoA oxidase like)
- KLHL15 (kelch like family member 15)
- GLDN (gliomedin)
- ARHGEF33 (Rho guanine nucleotide exchange factor 33)
- HYPK (huntingtin interacting protein K)
- MEX3C (mex-3 RNA binding family member C)
- CLCN6 (Cl-/H+ antiporter 6)
- CCNJ (cyclin J)
- ZNF316 (zinc finger protein 316)
- SLC25A26 (solute carrier family 25 member 26)
- MTNR1A (melatonin receptor 1A)
- ZNF714 (zinc finger protein 714)
- PPP1R17 (protein phosphatase 1 regulatory subunit 17)
- UHRF2 (ubiquitin like with PHD and ring finger domains 2)
- KCNMA1 (potassium calcium-activated channel subfamily M alpha 1)
- TTC5 (tetratricopeptide repeat domain 5)
- RRM1 (ribonucleotide reductase catalytic subunit M1)
- MSH6 (mutS homolog 6)
- ERCC4 (ERCC excision repair 4, endonuclease catalytic subunit)
- DLEU7 (deleted in lymphocytic leukemia 7)
- ATAD2B (ATPase family AAA domain containing 2B)
- FRS3 (fibroblast growth factor receptor substrate 3)
- SLK (STE20 like kinase)
- DPP4 (dipeptidyl peptidase 4)
- ZFAT (zinc finger and AT-hook domain containing)
- XRN1 (5'-3' exoribonuclease 1)
- PDHB (pyruvate dehydrogenase E1 subunit beta)
- SLC14A2 (solute carrier family 14 member 2)
- IQCJ (IQ motif containing J)
- RBMXL1 (RBMX like 1)
- PNMA3 (PNMA family member 3)
- STRADB (STE20 related adaptor beta)
- MELTF (melanotransferrin)
- COQ4 (coenzyme Q4)
- H3C7 (H3 clustered histone 7)
- SMAGP (small cell adhesion glycoprotein)
- ARAF (A-Raf proto-oncogene, serine/threonine kinase)
- DEUP1 (deuterosome assembly protein 1)
- TP53TG5 (TP53 target 5)
- NASP (nuclear autoantigenic sperm protein)
- PRSS35 (serine protease 35)
- NFIC (nuclear factor I C)
- H1-2 (H1.2 linker histone, cluster member)
- CHCHD10 (coiled-coil-helix-coiled-coil-helix domain containing 10)
- COL24A1 (collagen type XXIV alpha 1 chain)
- KLF8 (KLF transcription factor 8)
- ZNF718 (zinc finger protein 718)
- HRAS (HRas proto-oncogene, GTPase)
- AFG1L (AFG1 like ATPase)
- INAFM2 (InaF motif containing 2)
- PNPLA2 (patatin like domain 2, triacylglycerol lipase)
- SLC38A6 (solute carrier family 38 member 6)
- RSL1D1 (ribosomal L1 domain containing 1)
- NOL7 (nucleolar protein 7)
- CCDC178 (coiled-coil domain containing 178)
- CCDC183 (coiled-coil domain containing 183)
- RASA4B (RAS p21 protein activator 4B)
- MMRN2 (multimerin 2)
- TUBA1A (tubulin alpha 1a)
- NARS2 (asparaginyl-tRNA synthetase 2, mitochondrial)
- LRRC37A (leucine rich repeat containing 37A)
- VWA2 (von Willebrand factor A domain containing 2)
- MNS1 (meiosis specific nuclear structural 1)
- SEMA5A (semaphorin 5A)
- ATF7 (activating transcription factor 7)
- BCCIP (BRCA2 and CDKN1A interacting protein)
- YIPF5 (Yip1 domain family member 5)
- LBH (LBH regulator of Wnt signaling pathway)
- GPATCH2L (G-patch domain containing 2 like)
- RPS6KA3 (ribosomal protein S6 kinase A3)
- AGPAT5 (1-acylglycerol-3-phosphate O-acyltransferase 5)
- LRRC8C (leucine rich repeat containing 8 VRAC subunit C)
- TUFM (Tu translation elongation factor, mitochondrial)
- AGO4 (argonaute RISC component 4)
